Gene set: Succinic-Anhydride
Species: Homo sapiens
Database: Enrichr library LINCS L1000 Chem Pert Consensus Sigs
Set type: genes differentially expressed after treatment with a drug or compound
Resource: https://maayanlab.cloud/sigcom-lincs/#/Download

Up-regulated or higher (247):
ITGAX, CYP1B1, MINDY3, WDTC1, CTSD, HOXC6, NEO1, SULF1, HLA-DPB1, ZSCAN18, TRAPPC3, DDAH2, SFRP4, FKBP9, CHMP4A, ITGBL1, KCTD12, SC5D, KIF20A, BPHL, CDR2L, NOTCH2NLA, KRT7, BANF1, ZNF274,
PIP, PDSS1, FGB, RASGRP3, CTSO, AOPEP, SEC61A2, ECI1, NEBL, GALNT3, APOC1, CASP10, FXYD5, MMP7, EGR2, SIRT3, PLPP2, TACSTD2, TRAF4, CD99, CD9, HTRA1, FIBP, CLDN4, PITPNC1,
CAPN2, ASRGL1, DRAP1, POLR2I, NHERF1, ALDH3B1, APOLD1, CALB1, NUP85, SNX11, DHCR24, PGGHG, CDC42, ADO, SORL1, NR2F1, KRT10, CBS, TOX3, SPON1, DPYD, RIPK4, SERPINB6, CHD1L, NOTCH2,
LTBP1, CD8A, BST2, PEG10, YME1L1, LPAR2, SSBP3, STAC, MAL, CALCA, ZNF395, MXRA5, NVL, PFKP, SYNGR2, SPINT2, HSPB1, TMEM87A, SGMS1, SLPI, AP2B1, RALA, BCAM, MUC1, TARP,
MDFIC, CAPNS1, JUP, FRMD4B, PRR15L, HAS2, MLPH, SOX13, GCA, TRIM16, NOTCH3, MRPS10, CYP4B1, SHB, KLRK1, NDRG1, PMP22, TWF2, HMG20B, CXCL2, HS3ST1, TM4SF20, MEX3D, KCNK5, ZNF22,
ITGB1BP1, FIS1, LGALS1, YWHAE, MGP, KLK11, ZW10, NLRP2, TRIM68, TPM4, SLC39A6, GABRP, ALCAM, ZNF586, PIR, CKS1B, HMGCS1, PACSIN3, PTGER4, PTMS, RASIP1, MAP2K2, ADGRF5, BIK, LCP1,
SLC12A2, GPRC5A, IRX5, HMGN3, ABI1, DCTN3, RIT1, MRPL58, LPL, RAB25, ITGAE, EYA2, MAP2K6, NRP1, HNRNPA0, RAB9A, PIEZO2, MTPAP, HLA-DRA, ERBB4, SRD5A1, BPIFA1, CSTA, ABCC5, MAP3K5,
EMP1, CD44, DACH1, PTBP3, SGCE, CTNND1, MPC2, STAT4, CD81, HOPX, SRGN, CLIC1, MYCN, ZNF532, MEST, CTBP2, NDUFS6, DNM1L, ARHGDIB, ADAMTS1, DEGS1, CEBPG, TAF15, PLEKHF2, HERC6,
PUF60, CYB5A, MBP, S100A11, RPP38, TPBG, CLDN8, TMEM267, KRT19, MRPS7, STS, NID2, RCBTB2, PAPSS2, DEPTOR, CASP1, KLK10, P4HTM, ANXA4, MUC16, FPR3, ARL4A, FASN, LRRC15, CLDN7,
TSC22D3, NBPF10, ALOX15B, NREP, FOLR1, CTNNB1, NDFIP1, NELL2, HPGD, HIP1, HGF, ICA1, SMYD3, FAR2, FLOT2, CSRP2, HOMER3, MAMLD1, SLC2A4RG, SIGIRR, ANKRD6, INPP4B

Down-regulated or lower (243):
ACADVL, ACKR3, ACTN1, ADH1B, ADIPOQ, ADIRF, AK4, AKAP12, AKR1B10, ALDH1A1, ALOX5, ANXA3, AOC3, AOX1, AQP1, AREG, ARG1, ASAP2, ATP6V1D, ATP6V1E1, BAG2, BEX1, BHMT2, BID, C1S,
CA2, CAMK2N1, CAND2, CASP7, CAV1, CBX6, CCK, CD19, CD320, CD36, CD70, CDK11A, CDS1, CEACAM1, CEACAM6, CEACAM8, CEBPB, CHI3L1, CHRDL1, CLC, CLIC4, CNN1, COL5A2, CRABP1, CRELD2,
CSF2RB, CSRP1, CST3, CTSV, CXCL10, CXCL14, CXCL9, CYB5R1, CYFIP2, DDX21, DDX42, DEFA4, DES, DIPK1A, DKK1, DLD, DLX2, DMD, DNAJA3, DNAJB6, DPP8, DRAM1, DUSP5, DUSP6, E2F2,
EDEM1, EGR1, EGR3, EIF5B, ELANE, ENPP1, ERAP2, ETV5, F5, FABP4, FCN1, FGF13, FGFR3, FHL1, FKBP11, FXYD3, FXYD6, G0S2, GALNT12, GAS1, GBP1, GBP2, GCH1, GDPD3, GGH,
GNAS, GPRASP1, GPX1, GRIA2, GSAP, HBB, HBD, HBEGF, HIGD1A, HMGCS2, HOMER1, HSPB8, IDO1, IFRD2, IGF1R, IGF2BP3, IGFBP5, IL13RA2, IL1RN, IL33, INPP5F, IRS1, ISG15, ITGA6, ITIH5,
ITPRID2, JADE2, KIF16B, KLF4, KRT23, LAP3, LMO3, LRRFIP1, LY96, LYZ, MAN2A1, MANSC1, MAP3K7CL, MEOX2, MFAP5, MGLL, MMP9, MPHOSPH8, MS4A3, MSX1, MT1E, MT1G, MT1H, MT1HL1, MT2A,
MTHFD1, MYH10, NADK, NFATC3, NID1, NOSIP, NOVA1, NSDHL, NUP58, OAS1, PAX5, PCK1, PCNA, PCOLCE2, PEG3, PFN2, PIK3CD, PLA2G2A, PLAT, PLBD1, PLN, PLOD2, PLPP1, PLTP, POU2AF1,
PRDX2, PRKAR2B, PRKCB, PRSS3, PSCA, PSMD2, PTGER3, PTGIS, PURA, QDPR, RAB3B, RAPGEF2, RBP4, RPS27L, RRM2, RRP12, S100A12, S100P, SAT1, SCG2, SEC62, SECTM1, SERPINA1, SERPINA3, SERPINB2,
SERPINB5, SERPINB7, SERPING1, SFRP1, SH2B3, SIK1, SLC16A1, SLC24A3, SLC35D1, SLC39A14, SLC6A8, SLC7A1, SLCO4A1, SMARCA1, SOD2, SORBS1, SPP1, SPTBN1, STOM, STX1A, SULT1C2, SYNC, SYNM, TAGLN, TBX3,
TCL1A, TCN1, TEX10, TGFB1I1, THOC2, TIAM1, TLE4, TSC22D2, TSPAN7, TYMS, UBQLN2, USP11, VOPP1, VPS35, WASHC4, ZEB1, ZMAT3, ZNF750
